# Cabozantinib (S-malate)_NCI-H460

Organism: Homo sapiens
Source: Harmonizome dataset Tahoe Therapeutics Tahoe 100M Perturbation Atlas
Set type: drug perturbation
Association: gene-drug perturbation associations by differential expression of gene following drug perturbation
Measurement: gene expression by RNA-seq

Cabozantinib (S-malate) perturbation in NCI-H460 cell line (Tahoe Therapeutics)

Increased expression (100):
NAMPT, CDH11, GDA, GRAMD1B, TRIO, EFNA5, SPOCK1, EPB41L3, PRRC2C, EIF1, LIMCH1, TXNRD1, HSPD1, NPM1, RASSF8, ELL2, RTN4, OGA, SLC39A8, ASPH, HNRNPU, TM4SF1, NEK7, PABPC1, FLNB,
TFPI2, SAMD4A, BZW1, TGFBI, FN1, PGK1, HSPA8, GPRC5A, SLC7A11, PTPN12, HSP90AB1, NPAS2, TBXT, FAM13A, EZR, CRIM1, SPTBN1, SMYD3, TPM3, GAPDH, CXCL8, MATR3, HNRNPA1, ADAMTS6, LAMC1,
CENPF, CD109, DOCK4, ENAH, EIF3A, MYOF, RNF145, NUCKS1, PDGFA, EIF4A1, IGFBP3, ANKRD11, ZEB2, CARD16, B2M, GOLGA4, LAMB1, HSP90B1, WDR43, PHF20, LAMA1, PDIA6, PSD3, MAP1B, GARS1,
DCBLD2, ESYT2, JMJD1C, DGKD, MFF, IGF2BP3, ATP13A3, ITGB1, SRPK2, CANX, TMX4, TNFAIP3, LUC7L3, TNPO1, ZBTB38, AVL9, DYNC1H1, PBX1, SRRM2, BCAR3, HNRNPA2B1, PPFIBP1, AGFG1, DDX3Y, NUP58

Decreased expression (100):
CD55 PDE3A PDE4D DPP10 VCL RPL31 TPT1 VIM INTS6 CDH13 RAD51B RPS24 P3H2 RPL37A PM20D1 PRELID2 PRKN LSAMP RPL9 AEBP2 HSP90AA1 WARS1 SDK1 RPLP1 PCDH15
IFIT3 NCKAP5 RPL38 DENND1A EXT1 FTL TENM2 HERC4 XYLT1 OGDH RPS29 PKM SCFD1 ARIH1 RPS23 RPL35A AUTS2 DHRSX PLEKHA5 RPS27A RCOR1 NALF1 RPS25 SLCO1C1 OASL
AADAC NBEAL1 RHOB ASCC3 RPS12 VDAC1 COL5A2 RPS17 RPS8 C9orf153 GBE1 RPS10 PTPRM SOX6 LAMB4 HMGA2 RPS13 CAMTA1 SQSTM1 ZSWIM6 HERPUD1 ARMH4 MAP7 GNAS AGTPBP1
ENO2 ICE2 LMNA IGF2 SMAD2 EPC2 LINGO2 SOD2 AGR2 PLCB1 RBFOX1 SMOC1 PDLIM5 FBXL7 ITPK1 ZBTB20 LDHA TENM3 RHOH FNDC3A WNT2B PRH1 RPL5 GLRX SPDYA
